Gene set: AC-44-UR36_10uM
Species: Homo sapiens
Database: Harmonizome dataset NIBR DRUG-seq U2OS MoA Box Gene Expression Profiles
Description: Dose=10uM, N-(4-Chlorophenyl)-2-[(pyridin-4-ylmethyl)amino]benzamide, Angiogenesis Inhibitors;KIT (C-KIT) Inhibitors;VEGFR-2 (FLK-1/KDR) Inhibitors;VEGFR-1 (Flt-1) Inhibitors targeting FLT1, KDR, KIT (Novartis, 9797919)
Link: https://pubchem.ncbi.nlm.nih.gov/compound/9797919
Set type: drug perturbation
Association: gene-drug perturbation associations by differential expression of gene following drug perturbation
Measurement: gene expression by RNA-seq

Increased expression (144):
GCM1, TIMP1, MT2A, S100A2, CDPF1, S100A6, SLC3A2, CDC20, VGF, TGM2, KISS1, UPP1, ATP6V0B, KRT17, GDF15, TAGLN, MT1E, ARC, SDC4, GNG5, RPS15, FAU, EPHA2, OAZ1, SSR3,
C19orf33, HMGA1, NOP16, RPL28, RBM38, KRT18, PHLDA2, RHOC, TMEM147, CD59, BAX, ITGA3, SLC52A2, PYCR1, PPP1R14B, CLIC1, MAP2K3, RPL37A, RPL18A, ALPL, PFN1, SAA2, PHC2, SSR4, SPHK1,
RNF145, TIMM13, SLC1A5, EIF5AL1, MBOAT7, PLEC, EIF3G, NEDD4L, GSTP1, TM4SF1, IER3, TRIB3, MYL9, TMBIM6, IL18, ID3, TXNRD2, POLR2F, LMNA, TRAF4, CIAO2B, MYEOV, TSPO, C6orf58, HRNR,
SEC61A1, CSRP1, NNMT, ZYX, KRT6A, MDFI, PSMD13, FAM110A, COX6B1, NIBAN2, SLC39A13, GALE, EIF6, TOMM40, RHOG, RPS19BP1, EXOSC4, NECTIN2, AHSA1, MYDGF, GRINA, SNU13, CD151, ARFGAP1, DPF2,
COX8A, PRMT1, LSR, PCSK1N, EIF4EBP1, EMP3, RPP21, PHB2, SH2D5, CCL4, KCTD5, PLPP2, SNRPB, GADD45GIP1, PXDN, SCYL1, ZNHIT1, NR4A1, CEBPB, RPS19, CSF2, AVPI1, PDLIM4, ITM2C, C11orf68,
PSMB3, RNASEH2A, RRAD, CCL3, GRWD1, ZNF593, HTN1, PES1, SNRPD2, C11orf24, AUP1, MFSD2B, C5orf46, ZFAND2A, ETV4, FBXO39, TRIM47, PHLDA3, MFGE8

Decreased expression (90):
- RRM2 (ribonucleotide reductase regulatory subunit M2)
- JPT1 (Jupiter microtubule associated homolog 1)
- PCLAF (PCNA clamp associated factor)
- CALM2 (calmodulin 2)
- EEF1A1 (eukaryotic translation elongation factor 1 alpha 1)
- TUBA1C (tubulin alpha 1c)
- TUBA1B (tubulin alpha 1b)
- MAGED1 (MAGE family member D1)
- TUBB4B (tubulin beta 4B class IVb)
- DHRS2 (dehydrogenase/reductase 2)
- TPM1 (tropomyosin 1)
- TUBB (tubulin beta class I)
- CLPTM1L (CLPTM1 like)
- UBE2C (ubiquitin conjugating enzyme E2 C)
- HSPA1A (heat shock protein family A (Hsp70) member 1A)
- CPA4 (carboxypeptidase A4)
- TPT1 (tumor protein, translationally-controlled 1)
- TOP2A (DNA topoisomerase II alpha)
- RPL3 (ribosomal protein L3)
- FEN1 (flap structure-specific endonuclease 1)
- STMN1 (stathmin 1)
- TRIR (telomerase RNA component interacting RNase)
- MCM3 (minichromosome maintenance complex component 3)
- RBM3 (RNA binding motif protein 3)
- TMSB4X (thymosin beta 4 X-linked)
- LDHB (lactate dehydrogenase B)
- DNMT1 (DNA methyltransferase 1)
- SUMO2 (small ubiquitin like modifier 2)
- PCLO (piccolo presynaptic cytomatrix protein)
- LAMTOR5 (late endosomal/lysosomal adaptor, MAPK and MTOR activator 5)
- HNRNPD (heterogeneous nuclear ribonucleoprotein D)
- CIRBP (cold inducible RNA binding protein)
- TYMS (thymidylate synthetase)
- RPL12 (ribosomal protein L12)
- RPS4X (ribosomal protein S4 X-linked)
- BRK1 (BRICK1 subunit of SCAR/WAVE actin nucleating complex)
- SIVA1 (SIVA1 apoptosis inducing factor)
- BEX3 (brain expressed X-linked 3)
- RPS20 (ribosomal protein S20)
- CENPM (centromere protein M)
- DUSP22 (dual specificity phosphatase 22)
- GABARAP (GABA type A receptor-associated protein)
- PGK1 (phosphoglycerate kinase 1)
- TUBB2B (tubulin beta 2B class IIb)
- CENPF (centromere protein F)
- RPS8 (ribosomal protein S8)
- ATP5PB (ATP synthase peripheral stalk-membrane subunit b)
- RPS7 (ribosomal protein S7)
- DPYSL3 (dihydropyrimidinase like 3)
- FSTL1 (follistatin like 1)
- CYCS (cytochrome c, somatic)
- SPG21 (SPG21 abhydrolase domain containing, maspardin)
- TFDP1 (transcription factor Dp-1)
- IDH2 (isocitrate dehydrogenase (NADP(+)) 2)
- NDN (necdin, MAGE family member)
- SKA2 (spindle and kinetochore associated complex subunit 2)
- KPNB1 (karyopherin subunit beta 1)
- SRP14 (signal recognition particle 14)
- EDN2 (endothelin 2)
- CDCA3 (cell division cycle associated 3)
- RPL34 (ribosomal protein L34)
- RPL9 (ribosomal protein L9)
- MOV10 (Mov10 RNA helicase)
- CDKN3 (cyclin dependent kinase inhibitor 3)
- RPS15A (ribosomal protein S15a)
- HNRNPA2B1 (heterogeneous nuclear ribonucleoprotein A2/B1)
- CISD2 (CDGSH iron sulfur domain 2)
- HMGB2 (high mobility group box 2)
- CENPN (centromere protein N)
- TEDC2 (tubulin epsilon and delta complex 2)
- PINK1 (PTEN induced kinase 1)
- SMIM10L1 (small integral membrane protein 10 like 1)
- UQCRQ (ubiquinol-cytochrome c reductase complex III subunit VII)
- RHOBTB3 (Rho related BTB domain containing 3)
- TRIM58 (tripartite motif containing 58)
- ANP32B (acidic nuclear phosphoprotein 32 family member B)
- TOMM7 (translocase of outer mitochondrial membrane 7)
- DDX60L (DExD/H-box 60 like)
- KPNA2 (karyopherin subunit alpha 2)
- TFDP2 (transcription factor Dp-2)
- GXYLT2 (glucoside xylosyltransferase 2)
- APOBEC3B (apolipoprotein B mRNA editing enzyme catalytic subunit 3B)
- PARP2 (poly(ADP-ribose) polymerase 2)
- CYB5A (cytochrome b5 type A)
- SEPTIN7 (septin 7)
- FKBP1A (FKBP prolyl isomerase 1A)
- CCNG2 (cyclin G2)
- NACA (nascent polypeptide associated complex subunit alpha)
- ST13 (ST13 Hsp70 interacting protein)
- PPIA (peptidylprolyl isomerase A)
